CPC009 HCC515 6H-BRD-K89224880-10.0
Homo sapiens, Enrichr library LINCS L1000 Chem Pert

Set type: genes differentially expressed after treatment with a drug or compound
Resource: https://clue.io/

Up-regulated or higher (82):
HSP90B1, IGHM, BCR, PMM2, LOXL1, CEP97, SYNGR3, CCL25, C5, BAZ2A, PHGDH, ERGIC3, SH3BP5, AASS, HOMER2, HNRNPAB, NREP, HADHA, HLTF, NR2F6, SPR, PTK2B, AKAP8L, CD44, CLDN7,
BBS4, KLF9, MBNL1, TGM2, CNNM3, FNBP1, CENPC, HFE, ERLIN1, CAPRIN1, DICER1, APBB2, KLHL21, BCLAF1, MPC2, LST1, LAP3, ANKRD12, NRG1, BCAN, TMCO1, HEBP1, CCL19, ADRA1A, AKR1B1,
EP300, APOE, CLN3, AP3S2, HNF4G, CAPZA2, CD84, HSPH1, EML3, VIPAS39, ZNF586, SMC1A, DDX19A, RAB11FIP2, COL11A2, GAPDH, GNA11, ITGA10, BSPRY, MELK, RITA1, DCUN1D4, ASB4, UTP14A, AMZ2,
POLD4, HLF, ALDOB, STX1A, GLUL, BBX, CYLD

Down-regulated or lower (59):
ITCH, PRKCI, CYSLTR2, ALOX5AP, CASP10, SMYD3, IPO7, AGPAT1, OGT, BBS10, WWC2, SPAG7, PRRC2C, GFAP, YRDC, SHTN1, CMPK1, XK, KAZALD1, ATP6V0A1, TP53BP1, CCDC40, B4GALT7, PIGF, USP22,
DTNB, KIF17, COPZ1, ALPL, EPB41L1, EPAS1, ADAM17, ABCD3, APLNR, NRSN2, KCNK5, AKR1C1, RAB3GAP2, AURKA, CUL9, NRTN, ATP2B1, KCNA3, KCNJ16, GMDS, SATB1, MSX1, MFSD1, CDC14B, CD164,
TXNRD1, COPS8, KLHL26, NR4A3, ZNF862, COPS7B, CDKN2D, LHCGR, IDH3G
